Organism: Homo sapiens
Source: Enrichr library LINCS L1000 Chem Pert
Set type: genes differentially expressed after treatment with a drug or compound
Resource: https://clue.io/

Up-regulated or higher (158):
MRPL33, SRCAP, CA4, TMEM164, DHRS12, IGHM, CRISP1, TAF7L, CD1B, CAPN10, KAZN, ENSA, GRK6, ACADL, PLS1, DNASE1L3, ARHGAP28, C11orf71, CLOCK, CAPN9, ZNF91, PPIB, AHCYL2, CPNE3, MTERF3,
NPHS1, IDUA, CALM3, CALCRL, COPS8, CELSR3, MPIG6B, CCND2, CEP68, CA12, NCR3, LAMA3, ETV2, HSP90B1, CHRDL1, TMEM97, ARID1A, BCL7C, TSR3, MIA2, FBXL12, ARL4D, COL1A1, WASHC3, CA5BP1,
CDKN2A, BRIP1, ATP6V1D, H2AZ2, CCDC144A, UBE2C, ISOC1, ALDH7A1, ADH5, ZNF512B, NRG1, ACLY, CHN1, ATP5PF, CORO1A, RASA1, CCNA1, GRM1, GINS3, CCDC59, TEDC2, AKAP8L, MRPL24, GOLGA1, MTMR7,
ACSBG1, LHFPL6, DMTN, GADD45A, IRS1, KCNJ13, TGFB2, LRPAP1, DTX2, CLU, JMJD7, ANKRA2, CDK1, ACKR4, MAP2K2, CD8B, PTK2B, LEPR, NEUROG3, ADD3, NOTCH1, NEU2, ZNF451, AP1S1, ANGEL2,
DDX52, VCAM1, DNAH3, GBE1, ASIP, FBXO24, FOXC2, COPS7B, HEG1, CYP2A6, CD4, KCTD14, MEIS3P1, ATP13A1, TCF21, NBR1, BBIP1, CDK17, ZNF586, NAXD, DICER1, ARL4C, EXOC7, CMPK1, CPA2,
CCND1, APOE, FERMT2, PIN1P1, AP3S2, GTF2E2, AP1S2, HSPH1, CALD1, ZNF443, CCL18, GYPA, KLHL35, ELK1, PROS1, ADAR, CHMP4A, GNAI3, B2M, LAMP1, NPAS2, PTPRF, APBB2, PPP2R5D, PRCP,
DR1, C14orf93, DAP, NRXN3, CLCN7, ACAN, GNAQ, PTPRO

Down-regulated or lower (88):
AASDHPPT ABHD17A ACSBG1 ACTR5 AHSP ALMS1 ALX3 AMACR AP1M2 APOBEC3G ARID4B ASGR1 ATP2B4 B3GALT1 BBIP1 BHLHE40 BMP1 BTK C1orf56 CADM4 CASP3 CAV1 CCHCR1 CD52 CDK5RAP3
CDKN1C CGGBP1 CISD1 CNTFR CROCC CSPG5 CYP2A7P1 DDX3X DKK3 DMAC2L EED ELAVL1 ELF5 EPO ESD ETHE1 EXOSC4 FHL2 FOXG1 GNPDA1 GRAMD1B H3C8 HFE HLA-DMA HMG20B
HRC HROB HSPA13 IL6 JMJD6 KATNB1 KDELR2 L1CAM LINC01565 LPGAT1 LYRM1 METRN MOG MPP3 NHLRC2 NIPSNAP1 NPR2 NRAS NUP133 NUP214 NUSAP1 P2RY13 PCLAF PCM1 PDE4DIP
PHC1 PIGV PPIA RFX5 RNH1 RPN1 RUVBL1 SH3BP5 SMIM2 TIMM9 TMCO1 ZC2HC1C ZNF473

Gene set: CPC010 PC3 6H-vorinostat-10.0
